Organism: Homo sapiens
Source: Enrichr library LINCS L1000 Chem Pert
Set type: genes differentially expressed after treatment with a drug or compound
Resource: https://clue.io/

Up-regulated or higher (58):
- ADH5 (alcohol dehydrogenase 5 (class III), chi polypeptide)
- AKR1C2 (aldo-keto reductase family 1 member C2)
- APOE (apolipoprotein E)
- ARHGAP35 (Rho GTPase activating protein 35)
- ATXN1 (ataxin 1)
- BSPRY (B-box and SPRY domain containing)
- BTBD2 (BTB domain containing 2)
- C5 (complement C5)
- CACYBP (calcyclin binding protein)
- CBR3 (carbonyl reductase 3)
- CD40 (CD40 molecule)
- CLEC16A (C-type lectin domain containing 16A)
- CPS1 (carbamoyl-phosphate synthase 1)
- CUL4B (cullin 4B)
- DDX31 (DEAD-box helicase 31)
- DICER1 (dicer 1, ribonuclease III)
- DLEC1 (DLEC1 cilia and flagella associated protein)
- DSG2 (desmoglein 2)
- EN1 (engrailed homeobox 1)
- EPS8 (EGFR pathway substrate 8, signaling adaptor)
- FOXC2 (forkhead box C2)
- HNF4G (hepatocyte nuclear factor 4 gamma)
- HNRNPH2 (heterogeneous nuclear ribonucleoprotein H2)
- HOMER2 (homer scaffold protein 2)
- HSP90B1 (heat shock protein 90 beta family member 1)
- HSPH1 (heat shock protein family H (Hsp110) member 1)
- IGHM (immunoglobulin heavy constant mu)
- IL22RA1 (interleukin 22 receptor subunit alpha 1)
- ITGA2 (integrin subunit alpha 2)
- ITGB3 (integrin subunit beta 3)
- JUN (Jun proto-oncogene, AP-1 transcription factor subunit)
- KAT2B (lysine acetyltransferase 2B)
- KIF18B (kinesin family member 18B)
- LGALS4 (galectin 4)
- LIMK2 (LIM domain kinase 2)
- MELK (maternal embryonic leucine zipper kinase)
- MT1G (metallothionein 1G)
- NOTCH1 (notch receptor 1)
- NPBWR2 (neuropeptides B and W receptor 2)
- NR2F6 (nuclear receptor subfamily 2 group F member 6)
- NREP (neuronal regeneration related protein)
- PMP22 (peripheral myelin protein 22)
- PMPCA (peptidase, mitochondrial processing subunit alpha)
- PMS2P5 (PMS1 homolog 2, mismatch repair system component pseudogene 5)
- PNLIPRP2 (pancreatic lipase related protein 2 (gene/pseudogene))
- PRKCI (protein kinase C iota)
- PTMA (prothymosin alpha)
- PTPRJ (protein tyrosine phosphatase receptor type J)
- RARB (retinoic acid receptor beta)
- RTN3 (reticulon 3)
- SHTN1 (shootin 1)
- ST3GAL6 (ST3 beta-galactoside alpha-2,3-sialyltransferase 6)
- TAF4 (TATA-box binding protein associated factor 4)
- TAF6 (TATA-box binding protein associated factor 6)
- TBX10 (T-box transcription factor 10)
- UTP25 (UTP25 small subunit processome component)
- ZNF132 (zinc finger protein 132)
- ZNF586 (zinc finger protein 586)

Down-regulated or lower (24):
MAPKAPK2 AP3S2 DPY19L2P2 FKBP14 WASHC3 GNPDA1 HLA-DRA RECK APMAP ITGA7 LHCGR MMP1 DAXX CRX ABHD5 C2CD2 DNPH1 ELAVL1 ALG8 PIK3R3 C2CD2L AOX1 CDK9 MMP2

Set: CPC012 HT29 6H-BRD-K94991378-10.0
